Gene list: BRD-A17016119_-666_MCF7_6.0_h_10.0_um
Species: Homo sapiens
Database: Harmonizome dataset LINCS L1000 CMAP Signatures of Differentially Expressed Genes for Small Molecules
Set type: small molecule perturbation
Association: gene-small molecule associations by differential expression of gene following small molecule perturbation
Measurement: gene expression by L1000 assay

Increased expression (16):
- 1060P11.3
- CA2 (carbonic anhydrase 2)
- CPB1 (carboxypeptidase B1)
- CX3CR1 (C-X3-C motif chemokine receptor 1)
- DIPK1A (divergent protein kinase domain 1A)
- EXT1 (exostosin glycosyltransferase 1)
- HOXD1 (homeobox D1)
- NECTIN3 (nectin cell adhesion molecule 3)
- RAPGEF5 (Rap guanine nucleotide exchange factor 5)
- RCBTB2 (RCC1 and BTB domain containing protein 2)
- RFNG (RFNG O-fucosylpeptide 3-beta-N-acetylglucosaminyltransferase)
- RGCC (regulator of cell cycle)
- RGS1 (regulator of G protein signaling 1)
- SNX7 (sorting nexin 7)
- SST (somatostatin)
- VCAM1 (vascular cell adhesion molecule 1)

Decreased expression (17):
- CNPY3 (canopy FGF signaling regulator 3)
- CYP1B1 (cytochrome P450 family 1 subfamily B member 1)
- ENO2 (enolase 2)
- ESR1 (estrogen receptor 1)
- GADD45B (growth arrest and DNA damage inducible beta)
- GPRC5A (G protein-coupled receptor class C group 5 member A)
- KYNU (kynureninase)
- MT1X (metallothionein 1X)
- NR2F2 (nuclear receptor subfamily 2 group F member 2)
- PIK3R1 (phosphoinositide-3-kinase regulatory subunit 1)
- RARRES1 (retinoic acid receptor responder 1)
- SELL (selectin L)
- SERPINA1 (serpin family A member 1)
- SERPINA3 (serpin family A member 3)
- TFF1 (trefoil factor 1)
- TSC22D1 (TSC22 domain family member 1)
- TSPAN13 (tetraspanin 13)
